Glucocorticoid Steroid Regimens Dystrophic GSE95682 1
Mus musculus, Enrichr library RNAseq Automatic GEO Signatures Mouse

Study: GSE95682
Set type: genes differentially expressed between conditions of a GEO RNA-seq study

Up-regulated or higher (250):
Aacs Acaa2 Acaca Acads Acadvl Acly Aco1 Acsl5 Acsm5 Adcy3 Adgrl2 Adig Adipoq Adissp Agpat2 Ak2 Akap12 Akr7a5 Alad Alas1 Aldh1a7 Aldh2 Aldh4a1 Angptl4 Anxa6
Apln Aplnr Aplp2 Apmap Por Asns Aspg Atox1 Atp5f1b Atp5mf Atp9a Bag1 Bckdha Bhlhe40 C130074G19Rik C1qtnf12 C3 Ca5b Carhsp1 Cat Cbr1 Ccnd2 Cct3 Cdkn2c Cdo1
Cebpa Ces1d Cfd Cgnl1 Chp1 Chtf8 Cidec Cish Cldn5 Clic4 Clmb Clptm1l Coq5 Coq6 Cox4i1 Cox6a1 Cox8a Scp2 Ctsd Cyb5b Cyp4v3 Dagla Ddx21 Dgat2 Dhrs7
Gpt Dusp4 Ech1 Echs1 Ehd2 Elac2 Elovl6 Eno1 Eno1b Etfb Fabp4 Fabp5 Fasn Fdps Ffar2 Fgl2 Fkbp7 Foxs1 G0s2 G6pdx Gale Galm Gars1 Gcsh Gimap3
Gja1 Glmp Glyctk Gm15459 GM20388 Gm7488 Gpat4 Gpd1 Gprc5b Gsn Gsto1 Guk1 Hadha Hagh Hba-a1 Hcar1 Hmgcs1 Hnrnpf Hs3st3b1 Hsd17b10 Hsd17b12 Hsd17b4 Hsp90aa1 Hspa9 Hspe1
Idh1 Ifi27 Igha Il2rb Irgm2 Irs3 Itm2b Jade1 Lap3 Ldah Ldhd Lipg Lman2 Lpl Mal2 Mcam Med22 Mfge8 Mgll Mgst1 Mmrn2 Mpp2 Mrap Mrpl10 Mrpl21
Mrpl49 Mrpl55 Mzt2 Nat8l Naxe Ncoa4 Ndufa8 Ndufa9 Ndufaf1 Ndufb3 Ndufv1 Nme2 Nolc1 Nsun2 Ormdl3 Osgin1 Pccb Pck1 Pcx Pdcd6 Pfkfb3 Pfkl Pgam1 Pgd Phb1
Phb2 Plin1 Plin2 Pmpcb Pmvk Rbp4 Polr2e Ppcs Ppdpf Prdx2 Prdx6 Prelid3b Prxl2a Ptges Pygb Pygl Retn Retsat Rgs2 Rhof Rmdn3 Rpl7l1 Rrad S100a1 S100a11
Sbk1 Scd1 Sdhb Sephs2 Serpina3c Sfxn1 Slc16a1 Slc25a1 Slc25a10 Slc25a39 Slc25a5 Slc27a1 Slc28a2 Slc2a5 Smdt1 Smoc1 Snn Acat2 Sod1 Srebf1 Steap4 Taldo1 Tbc1d20 Tgoln1 Thap11
Thrsp Timm13 Tkt Tmem120a Tmem14c Tmem97 Trabd2b Trap1 Trappc4 Trf Trnau1ap Tspan15 Tspan18 Tspo Tst Tufm Txnrd1 Uba52 Uqcc1 Uqcc3 Uqcrc1 Vgll4 Xrcc6 Ywhab Zfp524

Down-regulated or lower (250):
4833420G17Rik, 4930562C15Rik, 5730480H06Rik, 9930111J21Rik2, Abca6, Abca9, AC132444.6, AC152063.15, Ackr3, Acsl6, Actr3b, Adam33, Adam4, Adamts10, Adarb1, Adrb2, Aff1, Alms1, Alox15, Amd2, Ankrd16, Ankrd9, Apex2, Arl4d, Arrdc2,
Arrdc3, Atcay, Atosa, AU041133, BC100451, Bdh2, Bicd1, C2cd5, Cacna1i, Caps2, Ccbe1, Ccdc141, Ccdc57, Ccdc85a, Ccn1, Cd163, Cdc14a, Cenpc1, Cep112, Cep152, Cep44, Cep85l, Cfap74, Chd6, Cimap1d,
Cntfr, Col24a1, Cpa6, Cplane1, Cpt1c, Cyp27a1, Cyp4f13, Dclre1c, Ddit4, Dennd1b, Dnaaf3, Dnah3, Dnah7b, Doc2b, Dolpp1, Dusp1, Dusp15, Dync2h1, E2f8, Ehbp1, Eif2ak4, Ell2, Elmo1, Erdr1x, Ezh2,
Fam117b, Fat3, Fgd4, Fibin, Fignl1, Foxo1, Fry, Fzd5, Gabbr1, Galnt17, Gin1, Glt28d2, Gm10600, Gm12098, Gm14769, Gm15426, Gm17131, Gm17132, GM21833, GM21897, GM21962, Gm26992, Gm27210, Gm3383, Gm37102,
Gm37240, Gm37515, Gm42669, Gm42718, Gm42785, Gm42927, Gm43498, Gm43540, Gm43960, Gm44578, Gm45038, Gm4734, Gm6108, Gm6684, Gpatch8, Gramd1a, Gramd1b, Greb1, Grhl3, Gria3, Grk4, Gse1, Hecw2, Hif3a, Hr,
Ift80, Ints6l, Itga10, Izumo4, Katnal2, Kcna1, Kcnt1, Klf15, Lama2, Lama3, Leng8, Lpin3, Lrig1, Lrrc30, Lvrn, Gck, Mas1, Med26, Mical3, Mill2, Mindy4, Myef2, Myo5c, Ndnf, Net1,
Nol4, Nox4, Npy6r, Nrep, Oacyl, Oas2, Ocrl, Otud1, P2ry10b, Pag1, Pcdhga8, Pdzd7, Peli1, Per1, Phf24, Pign, Pla2g4e, Plagl2, Plcl1, Pld1, Plekha5, Plekhg5, Plekhh2, Ppp4r1l-ps, Prickle3,
Prl8a1, Prom1, Psd2, Ptbp2, Ptpn13, Ptprt, Ptpru, Rabep2, Rabl2, Ralgps2, Reg2, Resf1, Rnf144b, Ror1, Rsrp1, Sec16b, Sema3e, Sesn1, Setdb2, Sfi1, Slc25a27, Slc25a33, Slc43a3, Slc6a1, Slc7a8,
Slfn9, Sorbs2, Sorbs3, Sox4, Sp100, Spock2, Sptbn5, Sra1, Srgap3, Srsf5, Stc2, Stxbp4, Styk1, Sult5a1, Sycp1, Syngap1, Syt8, Tango2, Tbc1d1, Tcf7l1, Tecpr2, Terf1, Tesk2, Tet2, Tex9,
Tfcp2l1, Tigd4, Tiparp, Traf5, Trim26, Tro, Trp53inp1, Tspan33, Ube2c, Ubxn7, Usp29, Usp54, Vipr2, Vit, Vmn2r55, Wdr62, Wsb1, Zbtb16, Zfc3h1, Zfp101, Zfp383, Zfp488, Zfp949, Zgrf1, Zxdc
